Asciminib_SW 1088
Homo sapiens, Harmonizome dataset Tahoe Therapeutics Tahoe 100M Perturbation Atlas

Asciminib perturbation in SW 1088 cell line (Tahoe Therapeutics)

Set type: drug perturbation
Association: gene-drug perturbation associations by differential expression of gene following drug perturbation
Measurement: gene expression by RNA-seq

Increased expression (100):
- TRIO (trio Rho guanine nucleotide exchange factor)
- SERPINE1 (serpin family E member 1)
- SDC4 (syndecan 4)
- ITGB1 (integrin subunit beta 1)
- FAM13A (family with sequence similarity 13 member A)
- ATP13A3 (ATPase 13A3)
- HIF1A (hypoxia inducible factor 1 subunit alpha)
- ANKRD11 (ankyrin repeat domain 11)
- CD44 (CD44 molecule (IN blood group))
- CALD1 (caldesmon 1)
- SERPINE2 (serpin family E member 2)
- ERRFI1 (ERBB receptor feedback inhibitor 1)
- SHB (SH2 domain containing adaptor protein B)
- THBS1 (thrombospondin 1)
- PGK1 (phosphoglycerate kinase 1)
- SPAG9 (sperm associated antigen 9)
- HSP90AB1 (heat shock protein 90 alpha family class B member 1)
- UBR5 (ubiquitin protein ligase E3 component n-recognin 5)
- FMNL2 (formin like 2)
- MYH9 (myosin heavy chain 9)
- MORF4L2 (mortality factor 4 like 2)
- MEF2A (myocyte enhancer factor 2A)
- OSBPL9 (oxysterol binding protein like 9)
- UBA6 (ubiquitin like modifier activating enzyme 6)
- MMAB (metabolism of cobalamin associated B)
- PPFIBP1 (PPFIB scaffold protein 1)
- CNOT4 (CCR4-NOT transcription complex subunit 4)
- RPL11 (ribosomal protein L11)
- RPS8 (ribosomal protein S8)
- PCBP2 (poly(rC) binding protein 2)
- NUP58 (nucleoporin 58)
- SAMD4A (sterile alpha motif domain containing 4A)
- COL7A1 (collagen type VII alpha 1 chain)
- NRXN3 (neurexin 3)
- RAB1A (RAB1A, member RAS oncogene family)
- NAP1L1 (nucleosome assembly protein 1 like 1)
- VIM (vimentin)
- HYCC1 (hyccin PI4KA lipid kinase complex subunit 1)
- BACE2 (beta-secretase 2)
- NAMPT (nicotinamide phosphoribosyltransferase)
- ARRDC3 (arrestin domain containing 3)
- ETS1 (ETS proto-oncogene 1, transcription factor)
- MPZL1 (myelin protein zero like 1)
- RPL12 (ribosomal protein L12)
- SRGAP1 (SLIT-ROBO Rho GTPase activating protein 1)
- ELL2 (elongation factor for RNA polymerase II 2)
- AKAP13 (A-kinase anchoring protein 13)
- ZNF395 (zinc finger protein 395)
- HNRNPA2B1 (heterogeneous nuclear ribonucleoprotein A2/B1)
- CSDE1 (cold shock domain containing E1)
- DST (dystonin)
- ARHGEF7 (Rho guanine nucleotide exchange factor 7)
- SKIC3 (SKI3 subunit of superkiller complex)
- FNDC3B (fibronectin type III domain containing 3B)
- RAD21 (RAD21 cohesin complex component)
- YWHAB (tyrosine 3-monooxygenase/tryptophan 5-monooxygenase activation protein beta)
- COL4A1 (collagen type IV alpha 1 chain)
- PUM2 (pumilio RNA binding family member 2)
- HIVEP3 (HIVEP zinc finger 3)
- CD47 (CD47 molecule)
- B4GALT5 (beta-1,4-galactosyltransferase 5)
- PPFIA1 (PPFI scaffold protein A1)
- CD59 (CD59 molecule (CD59 blood group))
- WTAP (WT1 associated protein)
- COPB1 (coat protein complex I subunit beta 1)
- MORF4L1 (mortality factor 4 like 1)
- AHR (aryl hydrocarbon receptor)
- TENT2 (terminal nucleotidyltransferase 2)
- SF3B1 (splicing factor 3b subunit 1)
- GPATCH8 (G-patch domain containing 8)
- ANXA2 (annexin A2)
- EPS8 (EGFR pathway substrate 8, signaling adaptor)
- COL6A2 (collagen type VI alpha 2 chain)
- MED13L (mediator complex subunit 13L)
- PFKFB4 (6-phosphofructo-2-kinase/fructose-2,6-biphosphatase 4)
- GBE1 (1,4-alpha-glucan branching enzyme 1)
- RTN4 (reticulon 4)
- SNX9 (sorting nexin 9)
- EIF5AL1 (eukaryotic translation initiation factor 5A like 1)
- ENO1 (enolase 1)
- INSIG2 (insulin induced gene 2)
- PRELID2 (PRELI domain containing 2)
- ZC3HAV1 (zinc finger CCCH-type containing, antiviral 1)
- ZSWIM6 (zinc finger SWIM-type containing 6)
- DHX15 (DEAH-box helicase 15)
- DENND4A (DENN domain containing 4A)
- TOP2B (DNA topoisomerase II beta)
- COPA (coat protein complex I subunit alpha)
- MARCHF1 (membrane associated ring-CH-type finger 1)
- SOD2 (superoxide dismutase 2)
- YTHDF3 (YTH N6-methyladenosine RNA binding protein F3)
- CRIM1 (cysteine rich transmembrane BMP regulator 1)
- CHD1 (chromodomain helicase DNA binding protein 1)
- OXSR1 (oxidative stress responsive kinase 1)
- JAK1 (Janus kinase 1)
- RAB8B (RAB8B, member RAS oncogene family)
- UGCG (UDP-glucose ceramide glucosyltransferase)
- CLIP2 (CAP-Gly domain containing linker protein 2)
- HNRNPA1 (heterogeneous nuclear ribonucleoprotein A1)
- ADM (adrenomedullin)

Decreased expression (100):
SPARC, HSPA5, HSP90B1, F3, NDRG1, FTH1, GAPDH, COL6A3, MAP1B, EFNA5, MON2, CALR, TXNIP, CXCL8, FTL, COL1A2, RPL28, ACTG1, P4HB, CDH13, ROBO1, CCNI, PSD3, CADM1, IL6,
RRBP1, CDK13, PABPC1, PHLDA1, UBE2D2, BSG, GFPT1, MBD5, TOP2A, TMOD3, USP34, DPYD, HLA-A, MSN, RAB7A, RPLP1, THOC2, EGR1, RABGEF1, MBNL1, PLEKHA5, DSTN, RBMS1, NALF1, CMIP,
CYP1B1, HMGA2, WASF2, DOCK1, RPS21, UBXN4, GCC2, SEC24D, PFN1, NKTR, PDE4D, PRKN, LDHA, BIRC6, SEPTIN7, EGFR, AP3B1, FTO, DIAPH3, SRP72, SCARB2, PTMA, CHD9, MYADM, IQGAP1,
TMEM165, P4HA1, TMEM167A, SMC4, RPS6, SEC31A, DEPP1, FOSL1, IARS1, BRIP1, HSPA9, ANKHD1, MRC2, TPM1, ACTN1, SMC5, AP3S1, EIF2A, MAP1LC3B, RAB22A, MGLL, STAT1, AFF3, NUCKS1, TPX2
